Set: CPC006 HT29 24H-pifithrin- a hydrobromide-69.83
Species: Homo sapiens
Database: Enrichr library LINCS L1000 Chem Pert
Set type: genes differentially expressed after treatment with a drug or compound
Resource: https://clue.io/

Up-regulated or higher (66):
- IL22RA1 (interleukin 22 receptor subunit alpha 1)
- GYS1 (glycogen synthase 1)
- SPPL2B (signal peptide peptidase like 2B)
- PLXDC1 (plexin domain containing 1)
- AASS (aminoadipate-semialdehyde synthase)
- SRPK3 (SRSF protein kinase 3)
- SOD2 (superoxide dismutase 2)
- ATXN10 (ataxin 10)
- PODXL (podocalyxin like)
- NPRL3 (NPR3 like, GATOR1 complex subunit)
- CD81 (CD81 molecule)
- ICAM3 (intercellular adhesion molecule 3)
- PROS1 (protein S)
- CDHR1 (cadherin related family member 1)
- ZNHIT2 (zinc finger HIT-type containing 2)
- TNFRSF11B (TNF receptor superfamily member 11b)
- ACSBG1 (acyl-CoA synthetase bubblegum family member 1)
- AKT3 (AKT serine/threonine kinase 3)
- ZNF783 (zinc finger protein 783)
- AP2B1 (adaptor related protein complex 2 subunit beta 1)
- CCL25 (C-C motif chemokine ligand 25)
- FAIM (Fas apoptotic inhibitory molecule)
- POLR3F (RNA polymerase III subunit F)
- MOG (myelin oligodendrocyte glycoprotein)
- ZNHIT6 (zinc finger HIT-type containing 6)
- CLN3 (CLN3 lysosomal/endosomal transmembrane protein, battenin)
- MAIP1 (matrix AAA peptidase interacting protein 1)
- SRC (SRC proto-oncogene, non-receptor tyrosine kinase)
- EPRS1 (glutamyl-prolyl-tRNA synthetase 1)
- PRX (periaxin)
- SRGN (serglycin)
- RAC2 (Rac family small GTPase 2)
- RFX1 (regulatory factor X1)
- C5 (complement C5)
- PPFIBP2 (PPFIB scaffold protein 2)
- MTHFD2 (methylenetetrahydrofolate dehydrogenase (NADP+ dependent) 2, methenyltetrahydrofolate cyclohydrolase)
- DLEC1 (DLEC1 cilia and flagella associated protein)
- ADH5 (alcohol dehydrogenase 5 (class III), chi polypeptide)
- DNM1L (dynamin 1L)
- ANKRD12 (ankyrin repeat domain 12)
- ZNF79 (zinc finger protein 79)
- ASRGL1 (asparaginase and isoaspartyl peptidase 1)
- ERC2 (ELKS/RAB6-interacting/CAST family member 2)
- SLC30A10 (solute carrier family 30 member 10)
- P2RY13 (purinergic receptor P2Y13)
- SQLE (squalene epoxidase)
- SOS2 (SOS Ras/Rho guanine nucleotide exchange factor 2)
- CUL3 (cullin 3)
- EP300 (EP300 lysine acetyltransferase)
- TALDO1 (transaldolase 1)
- RPL18 (ribosomal protein L18)
- GRK6 (G protein-coupled receptor kinase 6)
- PPP2R5D (protein phosphatase 2 regulatory subunit B'delta)
- CASP6 (caspase 6)
- CPNE6 (copine 6)
- AMDHD2 (amidohydrolase domain containing 2)
- PLP1 (proteolipid protein 1)
- SNCA (synuclein alpha)
- BTF3P11 (basic transcription factor 3 pseudogene 11)
- SLC38A6 (solute carrier family 38 member 6)
- AAGAB (alpha and gamma adaptin binding protein)
- CRY2 (cryptochrome circadian regulator 2)
- SLC3A2 (solute carrier family 3 member 2)
- SLC22A1 (solute carrier family 22 member 1)
- RFPL2 (ret finger protein like 2)
- PPIA (peptidylprolyl isomerase A)

Down-regulated or lower (35):
- CDC14A (cell division cycle 14A)
- DDB2 (damage specific DNA binding protein 2)
- KAZALD1 (Kazal type serine peptidase inhibitor domain 1)
- GZMK (granzyme K)
- HLA-DRA (major histocompatibility complex, class II, DR alpha)
- KCNK10 (potassium two pore domain channel subfamily K member 10)
- MKNK1 (MAPK interacting serine/threonine kinase 1)
- BBX (BBX high mobility group box domain containing)
- SPAG7 (sperm associated antigen 7)
- CEND1 (cell cycle exit and neuronal differentiation 1)
- ALDH9A1 (aldehyde dehydrogenase 9 family member A1)
- CIB2 (calcium and integrin binding family member 2)
- COPS8 (COP9 signalosome subunit 8)
- ALDOA (aldolase, fructose-bisphosphate A)
- CDC14B (cell division cycle 14B)
- ADRA1A (adrenoceptor alpha 1A)
- ABHD2 (abhydrolase domain containing 2, acylglycerol lipase)
- TMEM230 (transmembrane protein 230)
- ESR1 (estrogen receptor 1)
- GLO1 (glyoxalase I)
- TRAM2 (translocation associated membrane protein 2)
- AURKA (aurora kinase A)
- APMAP (adipocyte plasma membrane associated protein)
- GPRASP3 (G protein-coupled receptor associated sorting protein family member 3)
- CLEC1B (C-type lectin domain family 1 member B)
- RNF34 (ring finger protein 34)
- ATF4 (activating transcription factor 4)
- ENPP1 (ectonucleotide pyrophosphatase/phosphodiesterase 1)
- DNASE1L1 (deoxyribonuclease 1 like 1)
- EBAG9 (estrogen receptor binding site associated antigen 9)
- ABCA5 (ATP binding cassette subfamily A member 5)
- ITCH (itchy E3 ubiquitin protein ligase)
- NR4A2 (nuclear receptor subfamily 4 group A member 2)
- CASP2 (caspase 2)
- PLEKHH3 (pleckstrin homology, MyTH4 and FERM domain containing H3)
